PLAA
Homo sapiens, Harmonizome dataset CM4AI KOLF21J CRISPRi Gene Perturbation Atlas

phospholipase A2-activating protein.  (NCBI Entrez Gene Database, 9373)

Set type: gene perturbation
Association: gene-gene perturbation associations by differential expression of gene A following perturbation of gene B
Measurement: gene expression by RNA-seq

Increased expression (272):
MICAL2, SLC16A11, BTK, PNMA6A, TNNI1, PKP1, DEGS2, ERN2, PCDHGB3, SLC25A41, SH2D6, GHRL, GFAP, ANKRD22, IGFL4, ACTG2, ERAS, TAS2R30, ANGPT4, GJA4, CFAP74, NAPSA, C7orf25, ZNF491, SACK1A,
SLC26A9, LIPH, NPPC, OLIG2, CHGB, NFAM1, TMC3, THSD1, GYS2, TPPP, HIC1, SLC22A9, GAD2, ZNF804A, NR4A3, ATAD3C, NPB, CCDC83, HLA-DPA1, HSPA12B, ADH4, FSD2, GPR20, TRAT1, PTGFR,
CXCL2, RLN1, ACVRL1, OC90, IFI6, TBATA, SLC37A2, CYP26A1, RNASE9, TEX53, TMIGD1, PKD2L1, ADRB1, CYP4F8, TSPAN8, NGEF, KCND3, BCO2, CD70, GATA2, MLANA, PRG4, DUSP8, OPRM1, GNGT2,
LINC02798, PVALEF, TRIM75, LY6L, UBE2L5, GSTT4, DEFB131B, GPRASP3, VEGFD, NSG2, CPHXL2, CFAP65, ZNF683, WNT9B, LRRC73, CLDN5, STAR, PCDHB10, TLE6, IFIT2, DMP1, TMEM278, PRB3, OAS3, CAPN14,
ACTL10, ACTL8, POLR2J2, CD48, IL31RA, FMR1NB, ABHD15, CLDN23, C1QTNF1, SLAMF6, ZNF575, PRKCD, GGACT, MSX2, SLC22A25, CATSPER1, ACTA1, IZUMO1, UBQLNL, IL36R, HSD17B8, MAB21L3, GABRR3, KCTD21, C2CD4D,
BAHCC1, HCLS1, PLEKHN1, TEKT3, TEX19, SLC6A12, CD53, AQP5, CXCR4, S100Z, PKHD1L1, DXO, ANKRD63, CDHR2, GOLGA6B, PLET1, F2RL2, IGSF10, PPP1R14C, CER1, HOPX, CDH22, CYP2D6, CLEC1A, GPR150,
GLIPR1, SERPINB4, ARHGAP40, EVI2A, BTG4, LRRC24, CFP, QRFP, PLCD4, ANKRD20A1, FBXO40, ZFP92, EPHA10, ABCB1, CRYBA4, ACSBG2, KLHDC8A, NT5C1B, ADGRD1, SLC38A8, ITGAL, LCT, SLITRK1, ABHD1, DUSP26,
PPP1R3C, AMDHD1, SSUH2, CHP2, ACE, KRT17, ZBED6, CD86, GCM2, KCNJ15, AZIN2, TBC1D28, RAX, SLC24A5, ENDOU, TTBK1, ACADL, MYF6, SLA2, NFE2, PRG2, NPC1L1, DCST1, EEF1A1, BHMT,
SIRPA, MRPL27, CYB5D1, HFM1, DDIT3, SYT12, UBB, ALOX12B, UBC, RILP, KCNMB4, RADIL, NFKB2, BIRC6, FGFR1OP2, CKLF, ARID5A, H3C6, GPR3, STAT5A, SIX1, OTUB2, SPATA45, SH3BGR, TMEM60,
FGF12, CAP2, HAPLN3, TMEM192, SAMSN1, SPATA12, SH2D5, CYYR1, NCS1, SAP18, PHGDH, NDUFS6, SUB1, ID3, PRKD1, EIF3M, RPS14, TRMU, GALNT6, SCGB2B2, KIAA1328, AMOTL1, RPL3, BIRC5, DGKH,
AGO1, BRI3BP, APOBEC3D, CEBPD, ZNF461, SORCS2, CDCA7L, IGLON5, AHCY, AGPS, PAN3, CRAT, NUP188, CHM, SCAF11, DENND2A, PNPLA8, TMEM14B, SLC66A2, ABHD17A, LIPI, DNAAF11

Decreased expression (111):
NPIPB7, TSACC, CYP1B1, BCAN, CACNA2D4, IER5L, APH1B, CPM, SLC5A10, PRRG2, RERG, OXCT2, CD164L2, FXYD3, MAFA, PRSS27, FBXO24, RASSF9, SPATC1, XKRX, ZNF343, TNFSF13, NUDT8, ISM2, MINAR1,
GPHA2, RASA4B, RIN3, C11orf42, VCF2, PCSK4, EQTN, PDZD7, MAPT, SV2C, GSTM3, DGCR6, H2AC21, TLL1, SHISA4, PCP4L1, ZNF843, TP63, NR2C2AP, EBLN2, MAPK12, PPARG, C1orf56, PLCB2, PGAP4,
ZMYM4, BRMS1, MRM1, GLI1, PAQR8, ZNF587B, APTX, TMEM223, GPR157, GJC3, CRB2, HSF2BP, ACRV1, DPP4, FBLL1, PLSCR3, NPIPB5, ADRA2C, ZNF184, UAP1L1, PHLPP2, ACBD7, MACROH2A1, TSHZ2, SRSF9,
HSF2, GRN, SLFNL1, TEX2, ANKRD37, KCNQ4, ZDHHC2, SYCE1L, MFN1, ZBTB44, ADGRV1, CRYL1, MOXD1, C2orf69, ARMH1, HIVEP2, SGTA, ZFTA, DDR1, CD40, FLYWCH2, PZP, METTL25, C19orf81, PLS3,
ZBTB2, AXIN2, ZNF518A, RIMS4, DPH5, ATP9A, LSMEM2, STOX2, CD82, ZNF335, MKRN2OS
